# A549 CAPECITABINE 10NM 24H

Organism: Homo sapiens
Source: Enrichr library Sciplex Drug Perturbation Signatures 2025
Set type: genes differentially expressed after treatment with a drug or compound
Resource: https://jaspar.elixir.no/

Up-regulated or higher (500):
AAK1, ABCC2, ACACA, ACLY, ACSL3, ACTG1, ACTN1, ACTR1A, ADD3, ADGRG6, ADIPOR2, ADNP, AFG2A, AFTPH, AGFG1, AHSA1, AKAP13, AKR1B10, AKR1C1, AKR1C3, ALDH1A1, ALG3, ANAPC11, ANLN, ANO6,
ANP32A, ANXA1, ANXA2, AP1G1, AP1S3, AP4E1, APBB2, APMAP, ARFGEF2, ARHGAP17, ARHGAP18, ARHGAP24, ARHGAP32, ARID2, ASCC3, ASPH, ASPM, ATAD2, ATL2, ATP1B1, ATP2B1, ATP5MF, ATP6V0E1, ATP7A, ATXN7L1,
B4GALT5, BCLAF1, BICDL1, BIRC6, BLM, BMP6, BMPR2, BPNT2, BPTF, BRCA1, BSG, BUD23, CAB39, CALM2, CAMSAP1, CAMTA1, CANX, CBFA2T2, CCDC88A, CCNI, CCT2, CCT3, CCT5, CCT7, CD81,
CDK6, CDYL, CEBPZ, CENPF, CEP128, CEP152, CFAP44, CHCHD2, CHD4, CHD9, CHLSN, CHRNA5, CKAP4, CLPTM1, CLU, CMSS1, CNOT10, CNTN1, CNTNAP3, COL5A2, COX6A1, COX8A, CRYBG3, CST1, CSTF3,
CTNNA1, CTSB, CYP24A1, DAD1, DCTPP1, DCUN1D4, DDX1, DDX52, DEK, DENND5B, DHCR7, DIAPH2, DIAPH3, DIP2B, DNA2, DNAJC1, DNM1L, DOCK1, DOCK3, DOP1A, DPY19L2, DSPP, EFCAB14, EGLN1, EHMT1,
EIF1, EIF2AK1, EIF3A, EIF3E, EIF4B, EIF4G1, EMC10, EMP2, EP300, EP400, EPDR1, EPS8, EREG, ERGIC2, FADS2, FAF1, FAM135A, FAM168B, FANCA, FANCI, FAT1, FAU, FBN2, FBXO16, FBXO17,
FGD4, FGD6, FGFR1, FLNB, FMN1, FMNL2, FOSL1, FOXK1, FOXO1, FPGS, FRK, FTH1, FTL, GALNT14, GAPDH, GCLC, GCNT2, GCNT3, GFOD2, GLG1, GNAL, GNB1, GPAT3, GPC1, GPC6,
GPHN, GPR39, GPX2, GRK5, GRWD1, GSK3B, GSTP1, GTF2I, GTF3C1, GTF3C2, H3-3B, HACL2, HECTD4, HELLS, HELZ, HJURP, HMGCS1, HNRNPA3, HNRNPC, HNRNPR, HOMER2, HSP90AA1, HSPA4, HSPH1, HUWE1,
IER3, IGF2BP1, IGSF1, ILF2, INO80E, IQCK, JUP, KANK1, KANTR, KATNIP, KCTD13, KHDC4, KIAA1549, KIAA1958, KIDINS220, KIF18B, KIF21A, KIF23, KIF3C, KIF4A, KLHL5, KPNA6, KRT18, KRT8, KRT81,
KTN1, LARS1, LDHB, LMF2, LMNA, LPP, LRRC20, LRRC8A, LRRFIP1, LYRM4, M6PR, MAML2, MAML3, MAP2K3, MAP2K5, MAP3K1, MAP7, MAST2, MBD4, MBOAT7, MCM4, MED13L, MED24, METTL15, MGST1,
MKI67, MLF2, MLLT10, MPG, MROH1, MRPL57, MRPS25, MRPS34, MRPS35, MRTFA, MTCL1, MUC13, MYEOV, MYLK, MYO18A, MYO5A, MYOF, NAA50, NAAA, NAMPT, NAP1L4, NARS2, NBAS, NCBP3, NCK1,
NCKAP1, NCOR1, NDUFS5, NEBL, NEDD4, NEDD9, NF1, NFIB, NHSL1, NIPSNAP1, NLN, NME1, NME4, NPTN, NQO1, NR3C1, NRCAM, NSD2, NT5C3A, NUDCD1, NUMB, NUP205, NUP85, OSBPL10, OSBPL8,
OSMR, P4HA1, PA2G4, PALLD, PARN, PATJ, PAXIP1, PBX1, PCCA, PDE4B, PDE7B, PDLIM1, PDXDC1, PFN1, PHF14, PIK3C2A, PITPNM2, PKM, PLCE1, PLCH1, PLP2, PLPP1, PLS3, PLXNA2, PLXNB2,
PMPCA, POLK, POLR2A, POLR2I, POLR2L, PPDPF, PPIA, PPP1R9A, PPP3CA, PPP4R3B, PRIM2, PRIMPOL, PRKDC, PROCR, PRPF31, PRPF4, PRPF40A, PRR14L, PRRC2B, PRRC2C, PSMD1, PSMD2, PTGES3, PTGR1, PTK2,
PTMS, PUM1, PUM3, PYGB, QKI, RAB10, RAB3GAP1, RAB6A, RACK1, RAN, RB1CC1, RBM15, RBM19, RBM41, RBM47, RCC1, RDH10, RESF1, RFWD3, RNF10, RNF111, RNF213, RPL21, RPL23A, RPL27,
RPL31, RPL38, RPL5, RPLP2, RPS16, RPS2, RPS3, RPS5, RPS6KC1, RSKR, RSL1D1, RSRC1, RTN4, S100A10, S100A4, S100A6, SAMD4B, SAP30BP, SAPCD2, SCD, SCO1, SEMA3C, SEPTIN11, SERPINE1, SETD2,
SFT2D2, SFXN5, SHKBP1, SIK2, SLC16A1, SLC2A13, SLC38A10, SLC38A9, SLC7A11, SLX4IP, SMAD3, SMC4, SMCHD1, SMYD3, SNRPA, SOAT1, SON, SPIDR, SPOP, SPTBN1, SREBF2, SRGAP2, SRRM1, SSBP1, SUGP2,
SUMO2, SYNE1, SYNJ2, TAC4, TAOK3, TBC1D5, TBC1D8, TCF7L2, TEAD1, TEAD4, TERF1, TFCP2, TFDP2, TGOLN2, THOC2, TIAL1, TICRR, TKT, TLE5, TMEM131, TMEM97, TMX4, TNKS, TNS3, TPM3,
TPM4, TPT1, TRIM37, TRIP11, TSR1, TTLL10, TUBB4B, TUBD1, TXNRD1, UBASH3B, UBE2G1, UBE2H, UBR3, UBR4, UBTF, UBXN2A, UCK2, UGDH, UGGT2, UGP2, VDAC2, VTA1, WAPL, WASF2, WDHD1,
WDR1, WDR37, WDR43, WNK1, XBP1, XPO7, XPR1, XRCC4, ZBTB44, ZC3H15, ZCCHC8, ZDHHC9, ZFAND3, ZFAND5, ZFHX3, ZFP30, ZFYVE16, ZFYVE9, ZMYND11, ZNF106, ZNF37A, ZNF43, ZNF500, ZNF546, ZNF598

Down-regulated or lower (500):
ABCC1, ABCC3, ABHD18, ABI1, ACAD10, ACTN4, ACYP2, ADAM9, AGR2, AIG1, AKAP10, AKAP12, AKAP9, ALMS1, ALPK2, ANAPC7, ANK3, ANKRD26, ANKS1B, ANTXR1, ANXA4, APIP, APLP2, ARB2A, ARF1,
ARFGEF1, ARHGAP26, ARHGAP5, ARHGEF28, ARID1B, ARIH1, ARL8B, ASCC1, ASH1L, ASXL2, ATOSA, ATXN2, ATXN3, BAIAP2L1, BBX, BCAS3, BCAT2, BICC1, BMPR1A, BMPR1B, BRAF, BRD4, BRWD1, BZW2, C5,
CACNA1D, CACNG8, CADM2, CAMK1D, CAMK2D, CAPNS1, CAPZA2, CAPZB, CATSPERB, CBFB, CCDC92, CDK13, CHD1L, CKAP5, CLIP1, CLIP2, CMIP, CNNM1, CNTNAP3B, COBL, COL4A5, COP1, CP, CPSF7, CRADD,
CRIM1, CSGALNACT1, CTCF, CTSA, CYB5B, DCAKD, DENND1A, DENND4A, DENND4C, DGKD, DHDDS, DHX57, DICER1, DIDO1, DNAH14, DNAJC7, DSCAM, DSTN, DTNB, EFHC1, EGFR, EHBP1, EIF2AK4, ELF2, EML2,
EML4, EPB41L1, EPC1, EPN2, ERBIN, ERC1, ERC2, ERCC1, EXOC2, EXOC4, EXT1, FAM107B, FAM120B, FAM13B, FAM193A, FBXL20, FCGBP, FDPS, FGA, FGG, FHIT, FILIP1, FLRT3, FLVCR1, FNDC3A,
FNDC3B, FOCAD, FOXK2, FOXP1, FRMD3, FZR1, GABRB3, GBE1, GCFC2, GFPT1, GGA2, GIGYF2, GLB1, GLYR1, GMDS, GNAQ, GNG12, GOLGB1, GOLM1, GOLPH3, GON4L, GPATCH8, GRAMD1A, GRB10, GSPT1,
HACD2, HDAC8, HDLBP, HEATR1, HIBCH, HIP1, HM13, HSD17B14, HSDL2, HSP90B1, HSPG2, IBTK, ICE1, ICE2, IGF1R, IGFBP3, IGFBP4, IKBKB, IMMP2L, INPP4B, INTS10, IPO7, IQGAP1, IQSEC2, ITGA3,
JMJD1C, KANSL1, KCNT2, KDELR1, KDM2A, KDM5C, KIF13A, KIF13B, KMT2E, KMT5B, KNOP1, KRT7, KYNU, LAMA5, LAMB1, LARGE1, LARP1, LARP4, LARP4B, LETMD1, LGR4, LINGO2, LONP2, LPGAT1, LRMDA,
LRP10, LSM12, LTBR, LY6E, MACF1, MACROD2, MAGI2, MAP1B, MAP3K14, MAP3K20, MAP4, MAPK8, MARCKS, MARK3, MAVS, MBD5, MCM8, MCU, MDM2, MED13, MEGF8, MEGF9, METTL16, MIPEP, MLPH,
MLXIP, MMAB, MPDU1, MPZL1, MRE11, MSI2, MTUS1, MUC5AC, MUC5B, MVP, MYO9A, N4BP2L2, NANS, NBDY, NBEA, NCK2, NCOA1, NCOA6, NDUFAF6, NEK9, NFAT5, NFATC3, NFE2L2, NFIA, NFX1,
NINL, NIPA1, NLGN4Y, NLK, NOL10, NPAS2, NPAT, NPC1, NPEPPS, NRG1, NSD3, NT5C2, NT5DC1, NTN4, NUFIP2, NUP153, NUP88, OGA, OPA3, OPHN1, OS9, P3H4, P4HB, PALS1, PAN3,
PAPPA, PARD3, PARD3B, PAWR, PCDH9, PCNP, PCYOX1, PDE10A, PDE4D, PDE7A, PDE8A, PDLIM5, PDSS2, PHC3, PHKB, PI4KA, PIGL, PIP4K2B, PKN1, PKN2, PLA2G4A, PLCB1, PLCB4, PLD3, PLEC,
PLEKHM2, POGZ, POLA1, PON2, PON3, POTEF, POU2F1, PPFIA1, PPFIBP1, PPHLN1, PPP1R12A, PPP2R2A, PPP6R2, PPP6R3, PRKCSH, PRMT9, PRPF3, PSD3, PSEN1, PSME3, PTBP3, PTEN, PTP4A2, PTPN12, PTPN3,
PTPRF, PTPRJ, PUM2, QRICH1, RAB1A, RAB31, RAB7A, RABGAP1L, RALA, RALGPS1, RAP1B, RARRES1, RBM23, RBM25, RBM5, RCOR3, RERE, RETREG3, REV1, RHOBTB1, RHPN2, RIN2, RIOK3, RNF149, RNF19A,
RNF216, RNF217, RNF38, RNF43, RORA, RPL15, RPL28, RPL37A, RPL8, RPLP0, RPS11, RPS13, RPS17, RPS21, RRAS2, RRBP1, RUFY1, RUSC2, SACK1H, SAMD4A, SAMD8, SDCCAG8, SEL1L3, SESTD1, SETBP1,
SETDB1, SETX, SF3B3, SFTPA2, SGMS1, SHANK2, SHLD1, SIPA1L1, SLC20A2, SLC22A23, SLC23A1, SLC35F3, SLC37A3, SLC38A1, SLC38A2, SLC39A11, SLC39A14, SLTM, SMAD2, SMC3, SMG1, SNTB2, SNX24, SPINT2, SPNS1,
SPPL2A, SPRED2, SQSTM1, SRPK1, SRSF4, SSH2, ST6GAL2, STAT3, STIM1, STRN3, STX8, SUCLG2, SUFU, SUPT16H, SUPT6H, SUSD1, SYNGAP1, TACC1, TACC2, TAF1, TAF2, TASOR2, TBC1D16, TBL1X, TCF12,
TET3, TEX2, TFPI, THRAP3, THRB, THSD4, THSD7A, TIMP1, TIMP2, TLE1, TLK1, TLK2, TLN2, TMBIM6, TMC5, TMCC1, TMEM156, TMEM65, TMEM87A, TMTC2, TNPO1, TNRC6B, TOGARAM1, TOM1L2, TOP2B,
TPCN1, TPD52, TRAP1, TRIM44, TRIO, TRIP12, TRPM7, TSC22D1, TTC28, UBA2, UBE2D2, UBE2E2, UBE2K, UBR5, UNC13A, UNC13B, UNK, URI1, USP22, USP53, VCAN, VCP, VPS13B, VPS13C, VPS35L,
VPS4B, VPS8, VRK2, WDR44, WIPF1, WIPF2, WSB1, WWC1, WWOX, WWP1, XIAP, XPO4, YIPF4, YWHAE, YY1, ZBTB20, ZBTB38, ZCCHC7, ZKSCAN1, ZMYM2, ZNF207, ZNF518A, ZNF618, ZNF644, ZNF652
